# Trifluridine_KATO III

Organism: Homo sapiens
Source: Harmonizome dataset Tahoe Therapeutics Tahoe 100M Perturbation Atlas
Set type: drug perturbation
Association: gene-drug perturbation associations by differential expression of gene following drug perturbation
Measurement: gene expression by RNA-seq

Trifluridine perturbation in KATO III cell line (Tahoe Therapeutics)

Increased expression (100):
HSP90AA1, CEACAM5, MAML2, LCN2, ITGA6, PTMA, IFI27, B2M, EZR, IFI6, TMSB10, EEPD1, RPS3, ATP1B1, RPS12, ITGA2, ASPH, CLDN4, HSP90AB1, KRT18, ENO1, ANXA2, ANXA1, LMNA, BAIAP2L1,
TOP2A, EHBP1, ATF5, CEMIP, LIMA1, PSMA7, RPS8, EFNA5, SET, IMMP2L, CALM1, CTNNB1, CBX3, PFN1, KRT19, MACC1, BCL2L1, CD9, SYNE2, NCEH1, MYADM, HLA-A, IFITM3, HMGA1, TUBA1B,
KLK10, MBNL1, LAMA4, S100A6, GDA, AGR3, DSTN, FTH1, SLTM, TUBB4B, TPM3, FOSB, AREG, RPS17, S100A11, PTPN12, KLF6, RRM2, TPI1, TPT1, YWHAB, LDHA, PPARG, ANP32B, IGF2BP2,
COXFA4, NUCKS1, S100A9, BACE2, SERPINB1, HMGB2, EGR1, RPL26, YWHAZ, ALCAM, CYP3A5, ARPC1B, TMC5, ST14, MT2A, RPS7, COX6C, SNRPB, SRRM2, JUP, UGCG, CEACAM6, GPRC5A, MKI67, LPP

Decreased expression (100):
- HSPA5 (heat shock protein family A (Hsp70) member 5)
- HSP90B1 (heat shock protein 90 beta family member 1)
- GAPDH (glyceraldehyde-3-phosphate dehydrogenase)
- EIF1 (eukaryotic translation initiation factor 1)
- PDIA4 (protein disulfide isomerase family A member 4)
- GFPT1 (glutamine--fructose-6-phosphate transaminase 1)
- SLC7A11 (solute carrier family 7 member 11)
- AGR2 (anterior gradient 2, protein disulphide isomerase family member)
- UBC (ubiquitin C)
- ASNS (asparagine synthetase (glutamine-hydrolyzing))
- GOLGA4 (golgin A4)
- IARS1 (isoleucyl-tRNA synthetase 1)
- H1-0 (H1.0 linker histone)
- AHNAK (AHNAK nucleoprotein)
- CD2AP (CD2 associated protein)
- P4HB (prolyl 4-hydroxylase subunit beta)
- LOC112694756 (uncharaterized LOC112694756)
- ZCCHC7 (zinc finger CCHC-type containing 7)
- GARS1 (glycyl-tRNA synthetase 1)
- SEL1L (SEL1L adaptor subunit of SYVN1 ubiquitin ligase)
- CANX (calnexin)
- RRBP1 (ribosome binding protein 1)
- EIF4A2 (eukaryotic translation initiation factor 4A2)
- SEC31A (SEC31 homolog A, COPII component)
- KDM3A (lysine demethylase 3A)
- RAB1A (RAB1A, member RAS oncogene family)
- RBM39 (RNA binding motif protein 39)
- CTNNA1 (catenin alpha 1)
- BIRC6 (baculoviral IAP repeat containing 6)
- FGFR2 (fibroblast growth factor receptor 2)
- PPIB (peptidylprolyl isomerase B)
- COPB2 (coat protein complex I subunit beta 2)
- SCD (stearoyl-CoA desaturase)
- HDLBP (high density lipoprotein binding protein)
- COG5 (component of oligomeric golgi complex 5)
- N4BP2L2 (NEDD4 binding protein 2 like 2)
- DNAJC3 (DnaJ heat shock protein family (Hsp40) member C3)
- GOLGB1 (golgin B1)
- CNOT1 (CCR4-NOT transcription complex subunit 1)
- ANKRD11 (ankyrin repeat domain 11)
- ACTG1 (actin gamma 1)
- ZFAND3 (zinc finger AN1-type containing 3)
- DDX5 (DEAD-box helicase 5)
- ARCN1 (archain 1 coat protein complex I subunit delta)
- LMAN1 (lectin, mannose binding 1)
- MINDY2 (MINDY lysine 48 deubiquitinase 2)
- AKAP9 (A-kinase anchoring protein 9)
- TAF1D (TATA-box binding protein associated factor, RNA polymerase I subunit D)
- PDIA6 (protein disulfide isomerase family A member 6)
- TAX1BP1 (Tax1 binding protein 1)
- PARP4 (poly(ADP-ribose) polymerase family member 4)
- WDR45B (WD repeat domain 45B)
- CDK13 (cyclin dependent kinase 13)
- ANKHD1 (ankyrin repeat and KH domain containing 1)
- UBR5 (ubiquitin protein ligase E3 component n-recognin 5)
- UMAD1 (UBAP1-MVB12-associated (UMA) domain containing 1)
- WARS1 (tryptophanyl-tRNA synthetase 1)
- S100A10 (S100 calcium binding protein A10)
- PMM2 (phosphomannomutase 2)
- RPL35A (ribosomal protein L35a)
- NDRG1 (N-myc downstream regulated 1)
- ATM (ATM serine/threonine kinase)
- COPA (coat protein complex I subunit alpha)
- HLA-E (major histocompatibility complex, class I, E)
- COG6 (component of oligomeric golgi complex 6)
- HLA-C (major histocompatibility complex, class I, C)
- KLHL29 (kelch like family member 29)
- INSIG1 (insulin induced gene 1)
- SPAG9 (sperm associated antigen 9)
- MON2 (MON2 regulator of endosome-to-Golgi trafficking)
- KRT8 (keratin 8)
- RTN3 (reticulon 3)
- AP3B1 (adaptor related protein complex 3 subunit beta 1)
- EPB41 (erythrocyte membrane protein band 4.1)
- HSD17B12 (hydroxysteroid 17-beta dehydrogenase 12)
- EXT1 (exostosin glycosyltransferase 1)
- SLC25A36 (solute carrier family 25 member 36)
- RPL8 (ribosomal protein L8)
- ASH1L (ASH1 like histone lysine methyltransferase)
- STK24 (serine/threonine kinase 24)
- SEC24D (SEC24 homolog D, COPII component)
- GLG1 (golgi glycoprotein 1)
- FNIP1 (folliculin interacting protein 1)
- ARFGEF2 (ARF guanine nucleotide exchange factor 2)
- USO1 (USO1 vesicle transport factor)
- ARHGAP32 (Rho GTPase activating protein 32)
- RSF1 (remodeling and spacing factor 1)
- TXNRD1 (thioredoxin reductase 1)
- SLC38A1 (solute carrier family 38 member 1)
- GPX2 (glutathione peroxidase 2)
- PABPC1 (poly(A) binding protein cytoplasmic 1)
- RSL1D1 (ribosomal L1 domain containing 1)
- KMT2A (lysine methyltransferase 2A)
- TMSB4X (thymosin beta 4 X-linked)
- DLG1 (discs large MAGUK scaffold protein 1)
- TNKS (tankyrase)
- AFTPH (aftiphilin)
- PNPLA8 (patatin like domain 8, phospholipase A2)
- LARP4B (La ribonucleoprotein 4B)
- PUM2 (pumilio RNA binding family member 2)
